pentolonium-2343
Homo sapiens, Harmonizome dataset CMAP Signatures of Differentially Expressed Genes for Small Molecules

Set type: small molecule perturbation
Association: gene-small molecule associations by differential expression of gene following small molecule perturbation
Measurement: gene expression by microarray

Increased expression (100):
ABHD2, AMFR, ANKFY1, ANKRD55, APOM, ASB7, BLTP3B, C1orf21, CAMK4, CCDC9, CD86, CDC42EP4, CDR2L, CELF1, CEP250, CIDEC, CKB, CLCN4, CMAHP, COX4I1, CR1, CREM, CRY2, CTNNBL1, DGKE,
DHODH, DNASE2, DNPEP, DOCK5, DRD2, DTX2P1-UPK3BP1-PMS2P11, E2F4, EIF4G2, EMILIN2, ENPP1, F12, FAM3A, FAS, FBXW10B, FURIN, GABRA4, GMEB1, GOSR2, HCFC1R1, HOPX, HRH1, HSPB6, IL17RA, IL1R2, INO80B,
KCNN1, KCTD13, LOC100287590, LPCAT3, LRRK1, MAOA, MMP9, MPP2, MPZL1, MRM1, N4BP2L2-IT2, NDST1, NOL12, PHACTR2, PI4K2A, PIAS3, PIK3IP1, PIN1, POU3F2, PRKCZ, PSD3, PTPRJ, R3HDM4, RAB35, RANGAP1,
RBM42, RFPL3, RGS3, RIPOR1, RPL13, SCUBE3, SH2B1, SIDT2, SIGLEC7, SIPA1L3, SLC15A2, SLC22A1, SLC66A1, SMG7, SMPD2, SOX4, SYT11, TCF3, TECPR2, TRAPPC9, UBE3B, USP48, WDR4, WWP2, ZNF589

Decreased expression (100):
- ACO1 (aconitase 1)
- ACP3 (acid phosphatase 3)
- AHCTF1 (AT-hook containing transcription factor 1)
- AHDC1 (AT-hook DNA binding motif containing 1)
- ANKRD36B (ankyrin repeat domain 36B)
- ASCC2 (activating signal cointegrator 1 complex subunit 2)
- ATF7IP2 (activating transcription factor 7 interacting protein 2)
- BMP15 (bone morphogenetic protein 15)
- BPI (bactericidal permeability increasing protein)
- CALCOCO1 (calcium binding and coiled-coil domain 1)
- CCDC88C (coiled-coil and HOOK domain protein 88C)
- CDK3 (cyclin dependent kinase 3)
- CENPB (centromere protein B)
- CILK1 (ciliogenesis associated kinase 1)
- CLCF1 (cardiotrophin like cytokine factor 1)
- CLCN6 (Cl-/H+ antiporter 6)
- CLEC7A (C-type lectin domain containing 7A)
- CNNM3 (cyclin and CBS domain divalent metal cation transport mediator 3)
- CX3CR1 (C-X3-C motif chemokine receptor 1)
- DDIT3 (DNA damage inducible transcript 3)
- DENND2D (DENN domain containing 2D)
- DSPP (dentin sialophosphoprotein)
- DUSP5 (dual specificity phosphatase 5)
- DYM (dymeclin)
- E4F1 (E4F transcription factor 1)
- EDAR (ectodysplasin A receptor)
- EDEM2 (ER degradation enhancing alpha-mannosidase like protein 2)
- EEF2KMT (eukaryotic elongation factor 2 lysine methyltransferase)
- EML4 (EMAP like 4)
- ETAA1 (ETAA1 activator of ATR kinase)
- FAAP24 (FA core complex associated protein 24)
- FILIP1L (filamin A interacting protein 1 like)
- FLJ21369
- GIPC1 (GIPC PDZ domain containing family member 1)
- GNG11 (G protein subunit gamma 11)
- GTF3C5 (general transcription factor IIIC subunit 5)
- H2BC7 (H2B clustered histone 7)
- HOOK2 (hook microtubule tethering protein 2)
- IER3 (immediate early response 3)
- IFT46 (intraflagellar transport 46)
- IRF9 (interferon regulatory factor 9)
- KAT2B (lysine acetyltransferase 2B)
- KCNMB3 (potassium calcium-activated channel subfamily M regulatory beta subunit 3)
- KLHL21 (kelch like family member 21)
- KLK5 (kallikrein related peptidase 5)
- KMT5A (lysine methyltransferase 5A)
- LAIR2 (leukocyte associated immunoglobulin like receptor 2)
- LAX1 (lymphocyte transmembrane adaptor 1)
- LLGL2 (LLGL scribble cell polarity complex component 2)
- LONRF3 (LON peptidase N-terminal domain and ring finger 3)
- MAGEB2 (MAGE family member B2)
- MAN2C1 (mannosidase alpha class 2C member 1)
- MAP6D1 (MAP6 domain containing 1)
- MBNL3 (muscleblind like splicing regulator 3)
- NHEJ1 (non-homologous end joining factor 1)
- NIPAL2 (NIPA like domain containing 2)
- NPM3 (nucleophosmin/nucleoplasmin 3)
- ODF2 (outer dense fiber of sperm tails 2)
- PAFAH1B2 (platelet activating factor acetylhydrolase 1b catalytic subunit 2)
- PDE6C (phosphodiesterase 6C)
- PDK1 (pyruvate dehydrogenase kinase 1)
- PHKG2 (phosphorylase kinase catalytic subunit gamma 2)
- PKD1L1-AS1 (PKD1L1 antisense RNA 1)
- PLA2G15 (phospholipase A2 group XV)
- POMT1 (protein O-mannosyltransferase 1)
- PPCS (phosphopantothenoylcysteine synthetase)
- PSKH1 (protein serine kinase H1)
- PTTG3P (pituitary tumor-transforming 3, pseudogene)
- PTX3 (pentraxin 3)
- PXMP4 (peroxisomal membrane protein 4)
- RAB8B (RAB8B, member RAS oncogene family)
- RBL1 (RB transcriptional corepressor like 1)
- RCAN3 (regulator of calcineurin 3)
- RNF31 (ring finger protein 31)
- RPAP1 (RNA polymerase II associated protein 1)
- RPL23AP7 (ribosomal protein L23a pseudogene 7)
- RSF1 (remodeling and spacing factor 1)
- SETD1A (SET domain containing 1A, histone lysine methyltransferase)
- SLC67A1 (solute carrier family 67 member 1)
- SMR3A (submaxillary gland androgen regulated protein 3A)
- SNAP29 (synaptosome associated protein 29)
- SOX12 (SRY-box transcription factor 12)
- STAG3L1 (STAG3 cohesin complex component like 1 (pseudogene))
- STEAP1 (STEAP family member 1)
- SUPT3H (SPT3 homolog, SAGA and STAGA complex component)
- THEM6 (thioesterase superfamily member 6)
- THOC1 (THO complex subunit 1)
- TIGD6 (tigger transposable element derived 6)
- TINF2 (TERF1 interacting nuclear factor 2)
- TLCD3A (TLC domain containing 3A)
- TMC7 (transmembrane channel like 7)
- TMEM134 (transmembrane protein 134)
- TMEM212 (transmembrane protein 212)
- UGDH (UDP-glucose 6-dehydrogenase)
- WDR91 (WD repeat domain 91)
- XAF1 (XIAP associated factor 1)
- ZBED8 (zinc finger BED-type containing 8)
- ZMAT3 (zinc finger matrin-type 3)
- ZMYM1 (zinc finger MYM-type containing 1)
- ZNF668 (zinc finger protein 668)
